Gene set: LJP006 MDAMB231 24H-GSK-2126458-0.12
Species: Homo sapiens
Database: Enrichr library LINCS L1000 Chem Pert
Set type: genes differentially expressed after treatment with a drug or compound
Resource: https://clue.io/

Up-regulated or higher (62):
PRUNE2 ETFB LXN FBN2 TNS3 MAF CD55 PBXIP1 H2AC6 MAGED2 ITGA3 KCNMA1 VCAN HLA-E AHNAK2 GRN YPEL5 FBN1 DUSP1 EFNA1 SIK1 SYT1 SH3BGRL FCGRT JAG1
MME ID3 GBP2 STXBP2 GAA SLC38A1 ZFAND5 SLC38A2 SEMA3C LDLR CD52 STON1 FOXO4 HLA-DPA1 ID1 CCNG2 MAGED1 SQSTM1 DLK1 FABP4 TPP1 PEG3 GSN CBLB ITGAV
HBP1 ANXA4 MDK MEF2C ITPR3 SULT1C2 ABCC3 SULT1A1 NPIPB3 FAM114A1 VAT1 SOX4

Down-regulated or lower (36):
ADM, CASP10, CCL2, CCNA2, CDC25A, CEACAM5, CLDN3, CXCL14, DTL, DUSP14, EZH2, FHL2, FOLR1, GAL, HSPA14, HSPH1, ICMT, IKZF1, KLK5, LTF, MAP7, MCM10, MCM3, NCAPG2, NUP210,
PARP2, POLE2, QDPR, RRS1, SLC1A4, SRM, TIGAR, TRIP13, TUBG1, UBE2S, ZWINT
